CPC006 MCF7 24H-BRD-K35716340-12.0
Homo sapiens, Enrichr library LINCS L1000 Chem Pert

Set type: genes differentially expressed after treatment with a drug or compound
Resource: https://clue.io/

Up-regulated or higher (57):
ADAM8, ADH5, ALG12, APOE, ARHGEF17, ASMTL, ATRAID, BCL7C, CA3, CAPG, CARS2, CARTPT, CAV2, CCND2, CDC20, CDC40, CDK17, CEP104, CEP76, CHAC1, COIL, CPD, CTNNAL1, CTSB, CYP2A7P1,
DDB2, DGCR6L, EI24, ENDOU, FGF8, FOXC2, GCLC, H2BC4, H2BC8, HLA-DRA, IMPG1, ITCH, ITGB1BP1, ITPR1, MARS1, MEAK7, PARM1, PLPBP, PNP, PPP2R5D, PRPF18, RAD50, SLC25A13, TAF1A, TAFAZZIN,
TMEM106C, UBQLN2, USP22, WSB1, XRCC4, YME1L1, ZNF443

Down-regulated or lower (107):
ASTN1, H1-10, GPLD1, SATB1, BCL6, AP1M2, BABAM2, ANO10, CDC16, ANKLE2, FXYD3, APOL3, TMEM267, GORASP2, ASB1, TACC2, COMT, LSR, ARL1, FOLH1, DBN1, GABRP, ARTN, PGGHG, HADHB,
GFI1B, GMPR2, CD86, GAP43, CDKL5, GK, GABRA5, TFDP1, ZC2HC1C, STAT5B, CHRNA4, COL4A6, GABRG2, HPCA, DMAC2, FUBP1, MYL9, BCAR3, H2BC5, ARHGAP35, COX5B, GPM6A, DEGS1, CDH18, COL5A1,
AP3B1, ANXA3, ASNS, GPX7, ADCY1, PSME2, ABHD2, GUCY1A2, DUSP3, KIF14, WASF3, WIPI1, IL1B, ALOX12B, DDOST, GPATCH3, BBLN, DCAKD, TRAM2, EGFR, ARHGAP26, APPBP2, ARMC8, NENF, LAGE3,
CALR, RAB31, AGXT, ATP6V1D, SACK1E, ALOX12, EPB41L1, EPX, CNOT4, ANKRD2, ANKHD1, ATP6V1A, BBS7, KHDC4, ADAM5, ACTB, PIP4K2B, ARSB, DCUN1D4, EIF4EBP1, FMO2, GUCY1B1, ELOC, CES3, AMD1,
BCAT1, ABCD1, GNAS, BACH1, DHX9, CD7, EED
